GR-32191
Homo sapiens, Enrichr library LINCS L1000 Chem Pert Consensus Sigs

Set type: genes differentially expressed after treatment with a drug or compound
Resource: https://maayanlab.cloud/sigcom-lincs/#/Download

Up-regulated or higher (248):
ABHD14A ABL1 ADAM10 ADCY1 ADM ADNP AGT AHSG AK4 AKR1B10 AKR1C1 AKR1C2 ALB ANPEP APBB2 APOA2 APOB APOC2 APOH ARHGEF3 ARMCX2 ASGR2 ASXL2 ATP5MC1 AZU1
BCAP29 BEX1 BID BRINP1 C1GALT1 C3 C5 CA12 CAMK2N1 CBX1 CCDC86 CDC25A CDC27 CDH6 CDK1 CFD CGA CHMP4A CHORDC1 CNOT4 CNOT7 COL6A3 CORO1C CPD CPE
CREB1 CXADR CXCL8 CYP3A5 DLD DLGAP5 DNAJC2 DOK5 DPYD DTX4 DUS4L DUSP2 EFEMP1 ELANE EML4 EXOC5 EXT1 FABP5 FAM3C FAM86B1 FCGBP FGA FGB FGG FLRT3
FOXF2 FSD1 FXYD5 GCLM GINS2 GLDC GLT8D2 GLUL GOLGA8A GPX2 GRAMD2B GRB2 GSR GSTM3 GTF2I GTSE1 HACD3 HIP1 HLA-DQA1 HMG20B HMGCS2 HOXB2 HP HSD17B2 HSPA1A
HSPH1 ID1 ID3 IFIT1 IFRD2 IGSF1 INAVA ING3 IRF8 IRS1 ISG15 ITGB4 ITIH2 JPT1 KANK1 KCNJ16 KIF14 KIF20A KPNB1 KRT15 KRT19 KYNU LAMA4 LAMB1 LASP1
LRP8 LY6E MAN1C1 MAP3K2 MAP7 MARCKS MCM10 MCM4 MET MID1 MMD MSANTD2 MT1F MX1 MX2 MYH10 NAMPT NDN NEK4 NELL2 NF1 NHERF1 NID1 NNAT NOL11
NOP2 NPAS2 NQO1 NR2F1 NREP NUDT11 NUP85 OLFM4 PBX3 PCLAF PCSK1N PDP1 PEG3 PERP PFN2 PHACTR2 PHIP PKIA PLK1 PNO1 POLE2 PPL PPP2R5E PRKCA PSCA
PSMD11 PTPN2 PTPRN2 PUDP PUS7 RARRES1 RBMX RBP4 RGCC RGS5 RNF128 RRM2 S100A8 S100A9 SALL1 SASH1 SCAF8 SCUBE2 SDC2 SERPINA1 SERPINA6 SETD5 SHMT1 SLC19A1 SLCO4A1
SLPI SNX10 SPAG5 SPRED2 ST6GAL1 STC1 STEAP3 SUMO3 SYT17 TAF9B TASOR TBC1D1 TBL1XR1 TCF3 TF TFPI2 TGFBR2 THBS2 TIMM9 TM4SF1 TMEM14A TMEM248 TMEM260 TMEM47 TNFRSF11B
TOX3 TRIM24 TRIM29 TSPAN12 TSPYL5 TUBGCP3 TXNDC9 TYMS UBP1 UTP14A UVRAG VAV3 VTN WEE1 XPO7 ZEB1 ZFP36L2 ZMYND11 ZNF33B ZNF43 ZNF512B ZNF586 ZWINT

Down-regulated or lower (246):
HPS4, WLS, ACTA1, NUPR1, GZMB, ITPR2, NPY, CD19, FBXO11, PCP4, UAP1, SLC39A8, CAPN3, SERPINB9, ANXA3, ATF4, NCKAP1L, CYP11A1, CLIC5, OPTN, KLRF1, CD81, TPD52L2, WT1, CST7,
ADRB2, ACOT9, SMPX, IL13RA2, TMBIM1, CD99, NKG7, DNAJC12, LCP1, MDK, COL14A1, AGTR1, ELOVL5, TWIST1, RPS4Y1, THBS3, NRN1, SERPINB6, HMOX1, CHAC1, GOLM1, ERGIC2, CNPY3, CRLF1, HBEGF,
ENPP4, TNMD, SRD5A1, STK32B, RMND5A, ERP29, COMP, ARPP19, IDI1, CHI3L1, SLC7A5, XPNPEP1, VIM, HAT1, CKM, NCF4, PRDX6, ZBTB18, DRC9, ACTN2, MYL2, KDM5D, LGALS1, EIF5A, PLD3,
CST1, KLK11, SCD, EIF1AY, DNAJA3, ITGAV, PSMB9, RFK, HERPUD1, STAB1, TRAPPC3, SSR3, HOPX, PTH2R, CRIP1, CYBB, ZNF750, MGST3, OAZ1, MLPH, E2F2, PIN1, PACSIN2, MSLN, EIF2AK3,
FAM171A1, GZMA, MOAP1, PNKP, GAS7, MCOLN1, SORL1, HS3ST2, TMED3, ARHGAP25, TUFT1, DLST, SDC4, GPC4, SLC44A4, CASP7, FCN1, CRABP1, KLHL41, VCAM1, STUB1, F13A1, ALDH6A1, PSMB8, PLA2G2A,
PDE4DIP, CKMT2, MAB21L2, CSF2RB, TUBB2A, CCDC69, EDF1, CCL5, NMU, CCPG1, MLF1, GSTP1, CAPN6, GNLY, IFI27, IQGAP2, MYL1, UFM1, PRSS3, TNFSF4, AGR2, DDX3Y, RAD23B, TMBIM6, IFITM1,
PSAP, TSPAN13, PAN2, PRR5L, CWH43, EFNB2, ATP6V1D, HBB, IFI6, ME1, ATF3, MS4A1, PRKCQ, BAALC, SLN, NPC2, PEX6, SNAP23, BANK1, RGS1, IL10RA, HSD11B1, TSPAN8, GZMK, NDP,
ENPP2, TMED9, PCSK6, IGFBP2, MMP9, EGR1, SLC47A1, HPGD, MICAL2, QSOX1, PRF1, TNNT1, RNASE1, CYB5R1, TSC22D3, ANO1, CLEC7A, NCF2, DNTT, CD9, FLG, ASNS, STAR, RNF167, MB,
ICAM4, TESMIN, RRP8, GUK1, SIM2, TM7SF2, BCL2A1, DLK1, HSD3B2, PARM1, NPY1R, LGALS3, CLEC3B, OAZ2, DSC1, CD22, NR4A1, SCML1, ABCA8, NPR3, IRS2, FABP4, PRUNE2, MYH2, TNNC1,
TCIM, G6PD, QKI, ITGAM, HSPB8, SLC31A1, CSRP3, PTPRE, ADGRG2, RABAC1, CD34, RAMP1, RCN1, PKP2, DNAJB6, NDUFA7, PDIA3, MYBPC1, LAMB2, LRRFIP1, EGR3
